Set: CPC020 A375 6H-chlorambucil-10.0
Species: Homo sapiens
Database: Enrichr library LINCS L1000 Chem Pert
Set type: genes differentially expressed after treatment with a drug or compound
Resource: https://clue.io/

Up-regulated or higher (13):
- AFF1 (ALF transcription elongation factor 1)
- ANKRD12 (ankyrin repeat domain 12)
- APOE (apolipoprotein E)
- CLSPN (claspin)
- DGCR6L (DiGeorge syndrome critical region gene 6 like)
- EIF3G (eukaryotic translation initiation factor 3 subunit G)
- GNA15 (G protein subunit alpha 15)
- GRK6 (G protein-coupled receptor kinase 6)
- GYS1 (glycogen synthase 1)
- LIG3 (DNA ligase 3)
- NOSIP (nitric oxide synthase interacting protein)
- UBR7 (ubiquitin protein ligase E3 component n-recognin 7)
- ZNF10 (zinc finger protein 10)

Down-regulated or lower (11):
ADCK2 ASPH CCL5 DAXX DNAL4 DNASE2 EHMT1 FRMPD4 PLEKHH3 TFDP1 TSPAN3
